Organism: Mus musculus
Source: Enrichr library RNAseq Automatic GEO Signatures Mouse
Set type: genes differentially expressed between conditions of a GEO RNA-seq study

Up-regulated or higher (250):
Acap1 Rab20 Cpa3 Ampd3 Gimap6 Tnfaip2 Tom1 Nrxn2 Aox3 Mgp Gucy1a1 Pxylp1 Parp3 Rgs1 Selenop Runx1 Hebp1 Ctsz Rarres2 Ca12 Clec1b Pmepa1 Trf Tmem106a Tmem140
Mterf4 Vegfc Il33 Slc43a3 RP24-560O24.2 Trip10 Dgka Il18bp Gdf15 Gcgr mt-Co2 Ncoa4 Ssc5d Uap1l1 Cd37 Gstm6 Hexa Nab2 Rasa4 Lyve1 Ctsd Lrat Anpep C3 Clec4n
Ssbp2 Serping1 Tnfsf12 Ccl21a mt-Nd6 Mamdc2 Flt3l GM9864 Speer4a2 Ggt5 Vcam1 Spon1 Ftl1 Ankrd12 Cbx7 Pla2g7 Lipa H2-DMb1 Setd6 Rspo3 Lat Fgf2 Creg1 Cyp4v3 Cd4
Fcgr2b Lum Tbc1d9 Rspo1 Dhrs3 Blvrb Dnase2a Ugdh Atp1a2 Lsp1 Pak1 Ly9 Ahnak2 Mgll Cbr3 Cxcl16 Cygb Rras Ptger4 Mtrnr2l7 Cd302 Ctsb Hs3st1 Pdgfa Loxl1
Litaf Eri1 B4galnt1 Il27ra Gm1979 Ifngr1 Anxa4 Skap2 Speer4a1 Tgfbr2 Gm21698 Adgrg3 Tpsb2 Rxylt1 Adam8 Fbln7 H2-K2 mt-Nd4 Mmd H2-DMa Gsta3 Arhgef2 Gm10220 Gabarapl1 Nfib
Tbxas1 Col6a5 B2m Blnk Lmo2 Rbp1 Sparcl1 Slc6a14 Cyp27a1 Plekha4 C1s1 Lbp Mvp Cadm3 Acsl6 Hspb8 Mcpt4 Selenbp1 Lgals3 Nrros Gsn Cd68 Elovl2 Speer4e1 Fcgr3
Mrgprb1 Cdh13 Niban2 Fnip2 Bambi Kcnk2 Mmp12 Tmem176a Plin2 Cxcr6 Mustn1 Rasal3 St3gal6 Cd5l Cstb Fth1 Mmp19 Ncam1 Ifnar2 Matn2 Dcn Igsf10 Irf8 Capg Gimap3
Atp6v0d1 Nnmt Fcer1a Lars2 Pip4k2a Selenow Ugt1a7c Ptgis Ntrk2 Dapk1 Dpp7 Dapk2 Cxcl12 Tmt1a Tex264 Casp4 Dpt Slc43a1 Igfbp4 Sting1 Zmynd15 Lrrc32 Arhgap25 C1ra Mmrn1
Colec12 Slco2b1 Popdc1 Igf2 Il1rl1 Igkv10-96 Parvg Nr2f1 Htra3 H2-D1 GM15662 Hmox1 Clec3b Ndrg1 Slc40a1 Pla2g2d Flcn Nr3c2 Fam43a Nr1h3 Rab7b Larp6 Filip1l Fgl2 C5ar1
Scart1 Sqor Btla Septin1 Tmsb4x Cd3e Camk2n1 Gm21680 Rnf128 Gas1 Xdh Sord Ccl7 Dock2 Cd63 Popdc3 C4b Naaa Slc6a8 Meis1 mt-Nd2 Ms4a4d Igfbp6 Isg20 Sult1a1

Down-regulated or lower (250):
Dock4, Kcne2, Pbk, Adam17, Kif11, Usp34, Zdhhc21, Gdnf, Ank3, Abca2, Pigg, Sgo1, Nsd2, Gxylt1, Trim59, Tent5c, Ankrd28, Rnf170, Atad2b, Ttc13, Fbxw16, Ccna2, Lyrm9, Mmab, Srcin1,
Kif20b, Cyp19a1, C1galt1, Slc35g1, Kif20a, Cdca8, Plk4, Hsd17b1, Neil3, Cep55, Atp1b2, D6Ertd527e, Phex, Tpx2, Mlec, Tom1l1, Sbk1, Cenpa, Dnajb13, Ppm1f, Ccng2, Lgalsl, Mapkbp1, Gys1, Ccnb1,
Umodl1, Arhgap35, 1110032F04Rik, Knstrn, Ankrd52, Bub1b, Smarcal1, Hcn3, Pclaf, E2f8, Masp1, Wapl, Racgap1, Lgr4, Dnajb14, Elapor1, Cbx2, Dlgap5, Itgav, Rps6ka2, Ccnb2, Rimklb, Rbl1, Tbx2, Pak4,
Plxna2, Slc39a10, Slc12a7, Arfgef1, Incenp, Dnmt1, Arhgap11a, Bace2, Kif23, Npnt, Fat1, Vcan, Omt2a, Ext1, Mki67, Kif2c, Smc4, Ezh2, Dsc2, Tox2, Foxm1, Paqr8, Wdr90, Shisa6, Cdk1,
Samd10, Dip2c, P3h1, Gja1, Spc25, Hyou1, Lmnb1, Pex10, Creb3l2, Alg10, Topbp1, Nap1l5, Rad54b, Cdk6, Hmgb3, Plxna1, Scd2, Kcna7, Adcy9, Gm17641, Atrn, Clspn, Tbc1d14, Usp53, Psd,
Hddc3, Bdh1, Plekha8, Galc, Plekhd1, Mycn, Kif22, Brca1, Slc6a15, Socs7, Nlrp9c, Col18a1, Ttyh3, Nusap1, Eif4e1b, Smc2, Susd1, Alms1, Zbed6, Anp32e, Fst, Cnot6, Phf6, Ryr2, Fbxw11,
Cyfip2, Tanc1, C1qtnf1, Ankrd63, Pabir2, Bub1, Pcnx3, Kif26a, Rapgef4, Ihh, Anln, 6430548M08Rik, Galnt10, Cenpf, Fbxl19, Gldn, Slc6a6, Slfn4, Megf8, Ptbp3, Cenpe, Irs1, Fktn, Spag5, Serpine2,
Asic4, Ivns1abp, Ctc1, Fanca, Tet3, Ptprs, Strn, Itga2, Hmgb2, Kifc3, Sema5a, Hmmr, Idi1-ps1, Spsb1, Hmgn2, Comp, Robo1, Diaph3, Aspm, Tdg, Ptges, 1810049J17Rik, Lnpep, Prc1, Esco2,
Btbd7, Ltbp1, Dbf4, Prr11, Top2a, Zbed3, Fam13a, Paip2b, Suz12, Armcx4, Bcl2l13, Ndc1, Sgo2a, Kif15, Xrcc2, Plk1, Dmxl1, Grem1, Ncapg, Zpld1, Thbs4, Aurkb, Ndc80, Trak2, Fam78a,
Edem3, Zfp41, Cntn3, Zranb3, Tnks2, Caskin1, Sema7a, Inhba, Tnks, Fancd2, Ncapd2, Trib2, Kbtbd8, Greb1l, Tut4, Myo5c, Carhsp1, Map1b, Spns2, Bmpr2, Elovl6, Parm1, Slc25a42, Aldh3b1, Khdc1a

Gene set: Comparing Mtor-Gdf9-Cre Oocyte-Conditional Ovaries GSE98497 1
Study: GSE98497
